# Elimusertib hydrochloride_HS-578T

Organism: Homo sapiens
Source: Harmonizome dataset Tahoe Therapeutics Tahoe 100M Perturbation Atlas
Set type: drug perturbation
Association: gene-drug perturbation associations by differential expression of gene following drug perturbation
Measurement: gene expression by RNA-seq

Elimusertib hydrochloride perturbation in HS-578T cell line (Tahoe Therapeutics)

Increased expression (100):
FN1 SERPINE1 VEGFA MYH9 SOD2 CALR HSPA5 COL6A3 POSTN PLOD2 PPP1R15A FTH1 RIGI COL3A1 COL6A1 SPTBN1 LDHA FLNA DPYSL2 STAT1 BNIP3L P4HB SLC39A14 SAMD9 HIVEP2
HNRNPA1 SP100 PABPC1 PLSCR1 HYOU1 PLEC EIF2AK2 PDIA6 ARRDC3 PDIA4 EDIL3 OAS2 HERPUD1 PARP9 RSAD2 CANX PDLIM5 NFE2L1 ADAR MSN IGFBP7 ADAM17 ARHGAP26 IFIT3 ATL1
PARP12 SPTAN1 OPTN CFB ATF4 DPYSL3 TNS1 SHB NCOR2 CABIN1 KIF1B DNAJC3 MANF ZNFX1 FYTTD1 ICAM1 UAP1 UBC ZSWIM6 MYO9B ACTN4 ATL3 CTNNB1 CLIC4 C1GALT1
FAM219A PARP14 ALCAM APP CSF1 HSP90AA1 INTS6 BRD2 OS9 IFIT1 PML JUN ZC3HAV1 HNRNPA2B1 CLU PPP1R18 SEPTIN9 EIF4G1 RPL3 ARIH1 SAMD9L DOCK7 IFI44L CYLD PICALM

Decreased expression (100):
IGFBP3 COL1A1 CADM1 NDRG1 IER3 CXCL8 TPM4 TIMP3 SPARC FTL STC1 CDH13 JARID2 ADAMTS6 SEMA5A EXT1 CD44 DOCK5 ATP13A3 NALF1 NKAIN3 TRIO TGFBI DPYD ZBTB20
GOLGA4 PDE10A F3 HMGA2 ITGA2 RPL35A ITGB1 TMEM158 SUPT3H CLMP TM4SF1 INHBA TFPI LOX RPS6 ASPH TMSB10 TRPS1 VCAN DCBLD2 CAVIN1 TPT1 STC2 ST3GAL1 GLIS3
BNC2 LIMS1 ANTXR2 LMAN1 HIPK2 TTC3 LTBP1 DLG1 GNAS KPNB1 SYNJ2 RPS8 MARCKS PTK2 CALD1 LPP FRMD4A VDAC1 RPL37A ASAP1 MTDH SMC4 KCNMA1 RTN4 HSP90B1
ABI3BP OSMR ACTG1 RUNX1 RPL11 ZMYND8 ZEB1 HLA-B CD109 RPL37 RPL30 UBE2E2 SRGAP1 VIM SLC5A3 FBN1 EIF1 RPL31 BIRC6 CMIP EVI5 NPEPPS COL1A2 RAB7A MRPS6
